Gene list: Isoprenaline-15 mg/kg in Saline-Rat-Liver-1d
Species: Rattus norvegicus
Database: Enrichr library DrugMatrix
Set type: genes differentially expressed in rat or human cells and tissues after a compound
Resource: https://ntp.niehs.nih.gov/drugmatrix/

Up-regulated or higher (319):
Mgat4b, Srd5a1, Apoa1, Pmvk, Polg2, Atp5mc1, Gsta2, Etf1, Rps20, Hprt1, Mrpl43, Tmem53, Sdf2l1, As3mt, Rps15, Cops4, Gsta3, Ndufa5, Tmem256, Ccdc80, Pop5, Echdc2, Acadvl, Osgin1, Atp5f1d,
Yipf1, Hdip1, Ppcs, Med21, Os9, Slc66a2, Hnrnpm, Tspan12, Psmb7, C5h1orf210, Kat2b, Fabp1, Rpl10, Nr1h3, Lias, Mtch2, Slc22a1, Timm10, Mrpl32, Eef1b2, Atp5f1c, Kmo, Ei24, Ndfip1, Mpnd,
Ghr, Park7, Ndufs7, Prdx4, Serpina11, Psme1, Lipc, Atp5mf, Fahd2a, Ccl6, Lamtor2, Snx5, Nrep, Gadd45a, Mrps35, Lamp2, Adtrp, Ebpl, Txndc15, Enpp1, Tmem205, Hmgn1, Churc1, Babam2, Cxcl1,
C1qc, Stard10, Vdac3, Tm4sf4, Ammecr1l, Mrps33, Slc2a9, Cops9, Cmpk1, Washc3, Sdf4, Rpsa, Rab11a, Ube2b, Dnpep, Cyp3a18, Net1, Pold4, Rdh7, Alad, Nap1l4, Zfand6, Hebp1, Kptn, C4bpb,
Stac3, Gstt3, Nupr1, Naxd, Ctsf, Skic8, Cox7a2l, Rnf19a, Tbca, C4bpa, Mdh2, Pfdn5, Rida, Tfam, Prxl2b, Hsd17b2, Gbe1, Myl3, Zfp36l1, Fgb, Dram2, Cavin3, Uxt, Akr1c14, Nubp1,
Lcn2, Uqcrh, Scp2, Asgr1, Ltap1, Pgcka1, Emc2, Txn1, Tarbp2, Hadh, C3, Btf3, Proc, Ddc, Fabp7, Psmb4, Sod2, Fads2, Sdhb, Cyp2c6, Apoa5, Khk, Abhd2, Rps6, Ndufb10,
Chpt1, Fyttd1, Nme2, Erlin1, Rnf130, Gdi2, Bnip3l, Rnaset2, Cstb, Sparc, H2az2, Rarres2, Fundc1, Fam162a, Cpt1a, Hspa8, Rbks, Nit2, Nfe2l2, Il1rap, Rmi1, Gnmt, Acadl, Mrpl16, Cd302,
Tars1, Emc10, Pxmp4, Rbm39, Man1a1, Comt, Rpl23, Selenop, Ndufv2, Tagln2, Tmem150a, Vtn, Grpel1, Serpina3n, Azgp1, Chmp5, Serpina3c, Hexa, Tmem183a, Psma6, Rbbp7, Cmbl, Lactb2, Cisd1, Cfi,
Psma2, CES5, Pemt, Tyrobp, Ndufb7, Zc3h15-ps3, Rps11, Uqcc2, Emc3, Idi1, Pacc1, Mcee, Mrpl9, Psme4, Sar1b, Retsat, Pxmp2, Msrb1, Rpl6, Slc39a8, Chchd3, Rab5if, Tnni3, Mrpl14, Gchfr,
Stat3, Sult1e1, Clec4f, Itih4, Mrps25, Apoe, Rpp14, SULT1C1, C2, Mtx2, Atp5f1a, Apcs, Pdk1, Ubl3, Selenof, Cope, Smpdl3a, Apoa2, Rab17, Ugdh, Ndufb8, F10, Rbis, Cox8b, Baat,
Uba2, Fndc3a, Cavin2, HSD3B, Dusp11, Upb1, Zfp598, Tsen34, Hp, Hsd17b10, Cdc50a, Serpina10, Ldhal1, Serf2, C18h18orf32, Sccpdh, Atp6v1h, Ugp2, Rpl32, Gpat4, Fgf9, Glrx3, Krcc1, Tmem11, Ppp1ca,
Mbl1, A2m, Ctsh, Spp2, Alcam, Cox6a2, Psma4, Tmem50a, Prkd3, S100a16, Clic2, Tgoln2, Cept1, Pdia5, Nipsnap3a, Isca2, Mgmt, Marchf6, Use1, Mrps23, Isyna1, Rnd2, Mpc1, Cbr4, Prdx1,
Sult2a1, Auh, Cdo1, Tmem176a, Eif5, Rbp1, Trir, Ttc1, Acat1, RGD1309362, Fth1, Ndufs2, Hao2, Rnf128, Zfp260, Orm1, Decr1, Rps17, Vegfa

Down-regulated or lower (281):
Mrpl27, Rpl10a, Bkgd, G6pc1, Papss2, Abcb11, Nme1, Prodh1, Inhbe, Cyp3a23-3a1, Fst, Ftcd, Ppp2r1b, Me1, Nptxr, Hnrnpk, Kdelr1, Cp, Phlda3, Tram1, Prph, Pklr, Amacr, Mrps16, Ube2f,
Nr1h4, Serp1, Uso1, Itih3, Fmo1, Hmga2, Tsc22d1, C1qbp, Fkbp1a, Mat1a, Adora3, Gch1, Rack1, Cyp7a1, Pon2, Mvd, Sptbn1, Amfr, P4hb, Sert1, Bzw1, Acta2, Ca3, Insig2, Pnp,
Smpd1, Nlgn2, Gldc, Ces1c, Arf4, Pgrmc1, Fah, Aldh3a2, Serpind1, Thada, Ddx27, Abhd14b, Crot, Fetub, Ppa1, Klf15, Hibadh, Pigr, Rpl29, Mgat3, Fahd1, Slc25a25, Nop9, RGD1561181, Slpi,
Dhtkd1, Marveld1, Slc2a2, Echs1, Nsdhl, Akr7a3, Banf1, RGD1565157, Shmt2, Mrfap1, Scn4a, Fem1b, Glyatl2, Tmpo, Taldo1, Ghdc, Abcc6, Haao, Gstm1, Rnase4, Psmg1, Rheb, Dhrs3, Smim14, Cyp2f4,
Hspe1, Copz1, Dpyd, Acadm, Gabarap, Pdia4, Serpina3m, Ldha, Atp5po, Sod1, Rps3a, Ndufb5, Napa, Uqcrc2, Acy1, Smad5, Cyp2a2, Rad23b, Dgat2, Wdr83os, Slc27a2, Tcp1, Sephs2, Fasn, Col18a1,
Tfrc, Slc37a4, Ebp, Furin, Dio1, Calm3, Fbxo9, Mpst, Pgam1, Tln2, Gc, Fmo5, Slc10a1, Plpp3, Fh, Cyp2e1, Peli1, Zfp354a, Srrm2, Nedd8, Tubb4b, Dpys, Alb, Snx3, Acsl4,
Ppp1r3c, LOC120101643, Gnb1, Cideb, Hsd17b12, Tacr1, Rrp7a, Ephx1, Lage3, Lamtor1, Pon1, Mogs, Bach1, Sec22b, Hrg, Lyve1, Otc, Tuba1b, Polr2i, Pabir1, Gamt, Crem, Capn15, Pah, Cox5a,
Glod5, Sult1a1, Map2k5, Acox1, Ang, Cyp51, Hal, Eif4g2, Lcat, Sec31a, Ube2r2, Ctdsp1, Hpn, Apoc1, Tmed9, Psmd4, Prodh2, Manf, Pnrc1, Calm2, Mmp2, LOC685548, Avpr1a, Dusp2, Tsku,
Akr1d1, Hsd17b6, Gls2, Chst10, Kynu, Urah, Tpt1, Stmn1, Ppif, Glul, Abtb2, Cyp2c11, Rdh16, Cyp1a2, Slco1a1, Fam98a, Dynll1, Plg, Tmed2, Clpx, Dek, Slc38a3, Copa, Hacl1, Tst,
G0s2, Cd14, Cyb5a, Cbs, Swi5, Akr1a1, Adh1c, Atp5mc2, Hmgcs1, Pts, Tor1b, Immt, Hspb3, Gjb1, Arhgef28, Faap24, Tat, Bri3, Lars1, Akap4, Gclc, Psph, Aqp5, Tnfsf12, Pdia3,
Pecr, Ppp4r3a, Stmp1, Gnpnat1, Uox, Cldn3, Fbp1, Dapk1, Lamp1, Cth, Pck1, Ugt2b15, Acly, Ephx2, Msmo1, Vdac2, Ibsp, Atp5pb, Tmed10, Pkdcc, Perp, Mapk6, Pttg1ip, Akt1, Cdc42,
Acaa1b, Pgap6, Dhrs1, Dusp7, Cyp2c22, Kcna2
